Organism: Homo sapiens
Source: Enrichr library LINCS L1000 Chem Pert
Set type: genes differentially expressed after treatment with a drug or compound
Resource: https://clue.io/

Up-regulated or higher (46):
- ABCA4 (ATP binding cassette subfamily A member 4)
- ABCA5 (ATP binding cassette subfamily A member 5)
- ACVR1 (activin A receptor type 1)
- ADH5 (alcohol dehydrogenase 5 (class III), chi polypeptide)
- AGRN (agrin)
- ANK1 (ankyrin 1)
- APOA1 (apolipoprotein A1)
- ARHGAP32 (Rho GTPase activating protein 32)
- ARHGAP33 (Rho GTPase activating protein 33)
- ARID1A (AT-rich interaction domain 1A)
- ATP5F1D (ATP synthase F1 subunit delta)
- C19orf53 (chromosome 19 open reading frame 53)
- CDC25B (cell division cycle 25B)
- CLEC4A (C-type lectin domain family 4 member A)
- CYP4F11 (cytochrome P450 family 4 subfamily F member 11)
- DCAF11 (DDB1 and CUL4 associated factor 11)
- DFFB (DNA fragmentation factor subunit beta)
- DNAH6 (dynein axonemal heavy chain 6)
- EDDM3B (epididymal protein 3B)
- ERAL1 (Era like 12S mitochondrial rRNA chaperone 1)
- ESYT1 (extended synaptotagmin 1)
- FAIM (Fas apoptotic inhibitory molecule)
- FBXL6 (F-box and leucine rich repeat protein 6)
- FLJ42627 (uncharacterized LOC645644)
- GHR (growth hormone receptor)
- GRN (granulin precursor)
- HADHA (hydroxyacyl-CoA dehydrogenase trifunctional multienzyme complex subunit alpha)
- HBB (hemoglobin subunit beta)
- HLA-DMA (major histocompatibility complex, class II, DM alpha)
- IGHM (immunoglobulin heavy constant mu)
- JMJD7 (jumonji domain containing 7)
- JPT2 (Jupiter microtubule associated homolog 2)
- MEST (mesoderm specific transcript)
- MPC2 (mitochondrial pyruvate carrier 2)
- NKAPD1 (NKAP domain containing 1)
- PAX4 (paired box 4)
- PLCE1 (phospholipase C epsilon 1)
- PTK2B (protein tyrosine kinase 2 beta)
- RFX5 (regulatory factor X5)
- SLC2A6 (solute carrier family 2 member 6)
- SMYD3 (SET and MYND domain containing 3)
- SORBS3 (sorbin and SH3 domain containing 3)
- SPAG7 (sperm associated antigen 7)
- TANK (TRAF family member associated NFKB activator)
- TCP11L1 (t-complex 11 like 1)
- TLCD3A (TLC domain containing 3A)

Down-regulated or lower (18):
- ACOX1 (acyl-CoA oxidase 1)
- ACTB (actin beta)
- ARHGAP25 (Rho GTPase activating protein 25)
- ASPN (asporin)
- BLNK (B cell linker)
- CACYBP (calcyclin binding protein)
- CD80 (CD80 molecule)
- CDKN2A (cyclin dependent kinase inhibitor 2A)
- EID1 (EP300 interacting inhibitor of differentiation 1)
- ELAVL1 (ELAV like RNA binding protein 1)
- HNRNPH2 (heterogeneous nuclear ribonucleoprotein H2)
- IL16 (interleukin 16)
- KLHDC8A (kelch domain containing 8A)
- MAPKAPK2 (MAPK activated protein kinase 2)
- NPC1 (NPC intracellular cholesterol transporter 1)
- OXCT1 (3-oxoacid CoA-transferase 1)
- STAT5B (signal transducer and activator of transcription 5B)
- STXBP1 (syntaxin binding protein 1)

Gene list: CPC009 VCAP 6H-BRD-K95138506-10.0
